Organism: Homo sapiens
Source: Harmonizome dataset NIBR DRUG-seq U2OS MoA Box Gene Expression Profiles
Set type: drug perturbation
Association: gene-drug perturbation associations by differential expression of gene following drug perturbation
Measurement: gene expression by RNA-seq

Increased expression (1):
- BLVRB (biliverdin reductase B)

Gene list: AE-19-BK71_0.1uM
Dose=0.1uM, Hoe 33342, BCL2L1 gene inhibitor targeting BCL2L1 (Novartis, 1464)
Link: https://pubchem.ncbi.nlm.nih.gov/compound/1464
